Gene list: SUGT1
Organism: Homo sapiens
Source: Harmonizome dataset CM4AI KOLF21J CRISPRi Gene Perturbation Atlas
Set type: gene perturbation
Association: gene-gene perturbation associations by differential expression of gene A following perturbation of gene B
Measurement: gene expression by RNA-seq
SGT1, suppressor of G2 allele of SKP1 (S. cerevisiae). This gene is homologous to the yeast gene SGT1, which encodes a protein involved in kinetochore function and required for the G1/S and G2/M transitions. Complementation studies suggest that the human protein has similar functions. Two transcript variants encoding different isoforms have been found for this gene. [provided by RefSeq, Aug 2008] (NCBI Entrez Gene Database, 10910)

Increased expression (280):
APOH CBX8 TBC1D9 ASCL3 CCDC85A ARHGEF37 TMEM52B WFDC13 MOGAT3 TMEM213 GPRC5A COX6A2 GABRD CFAP70 BTNL9 PF4 ELAVL3 SERPINE1 HYAL3 KCNH3 NOXRED1 GPT CD247 ABCA2 C20orf204
BTN1A1 TSGA13 HGF PTK6 MUC22 HEPHL1 NUDT18 PCDHGB3 TNFSF14 B3GNT3 GPR162 HES3 KLF11 ADH6 SMPDL3A SLC22A10 ZNF517 UPK3A UPK3B IL2RB BTN3A3 SPOCK2 ADTRP CCDC68 OR6A2
FAM229A ADGB CRH PTGFR KCNE2 TRPV2 SFTPD GRPEL1 PTGER2 GPR21 GPR26 FABP12 DPYD FCRL5 FNDC7 TUBB1 TUBB8 NEUROG3 LBP PDE4DIP TAS2R1 CRIP1 PARP10 OR2A25 CIMAP2
BGN UNC93A MCHR1 OPRM1 CAPN9 RIPK4 PLN RHCE DUSP8 CWF19L2 ACSL5 RDH8 BDKRB1 NFIX PHF24 SQOR CIROZ DRC5 LOC114841035 RPS21-DT IHO1 CPHXL CFAP107 H2AC1 ODAPH
DUSP29 KASH5 EOLA1 TMEM275 OCLN MAGIX SLC22A8 MEOX2 ICOSLG FCER2 FCGR2A AXDND1 DMP1 PTPRQ POMC NKX2-6 PCDHA5 FOXD1 SECTM1 TMEM229A SLC22A25 C10orf67 CXCL16 CSAG3 MROH5
LTF SOCS6 VCX3A ALG10B CDKN2C SLC12A3 RASAL3 ZAN OR2A14 OR2A12 NPIPB9 EFHB SUN3 SV2C FATE1 GRK7 CYP2C18 CXCR4 ANKRD65 CAMK2A INHA GOLGA6B CLEC4D CLEC4G FIBIN
EFCAB3 LRTM2 TBC1D28 MAPK15 BATF2 ELANE MTO1 ZP2 RNF19A PWWP2A RSAD2 ARHGAP20 CLIC2 EDN1 TTC9B DRD2 SYAP1 CAPSL MMAA SERPINB4 SERPINB8 ETV3L WNT4 NPY2R TTC29
TMEM255A SLC17A6 BHLHA15 OGFR ORM2 DAW1 MUC16 BCO1 LIME1 PCDH17 KLK3 MAP6 CFAP61 DCTN3 SLC4A1 ANKRD55 VWF SDR42E2 ITGAM LGALS4 HIGD1C ACADL ANKRD30B PODNL1 CD300A
RP1 PARD3B AHSG OPN1SW EBI3 CYP4B1 PODN RSPH1 ETV7 C2orf78 CHRNB3 RAMP3 ANK1 BLOC1S3 BMP2 ACRBP SBK1 GABRG1 MMP3 TRPM1 SFN THEM5 POU3F2 POTEF ADAM8
PARP15 C5AR1 PITX3 HYKK FLT4 HPD ATP10B CD1D RAD9B POU5F2 NT5DC2 MKNK1 EML1 EFHD2 KPNA2 SQLE CCNI XPOT BACH2 CDKN2D ALKBH8 TUT4 LRRN1 SGK1 ACSS2
CYP1B1 DGKI ZNF490 GUCY1B1 FBXO34 DNAL4 CCK ZNF627 P4HA1 FGD4 UBOX5 ZNF605 BNIP2 ZNF407 CCDC47 TFPT SLC44A5 ANKRD18B SYNC CNTN1 BUB3 RSPH3 BRWD3 YIPF3 ICA1L
GEN1 PPIP5K2 RBIS ESF1 AMZ2

Decreased expression (125):
NECAB1, ZNF285, SRM, IQCJ, SAMD10, PAOX, CHRNA3, GALNT4, ZBTB32, SDR42E1, DGKA, NUDT13, GLT8D2, DCDC1, ZBTB48, GFRA1, VWA5B1, LMO1, HADHA, RTP1, SUSD4, BHLHE40, PTGER3, BOLA2B, CFAP210,
DNAH3, SLC5A2, NUCLEOLIN, AHCYL1, LMNTD2, COMMD3, LYPLAL1, CEP85, CMKLR1, TMEM250, LAMTOR1, BEST2, THSD7B, SPAG4, OAF, TLR5, BRD10, PRB3, SPDYE2, PDE4D, SYTL5, FANK1, BEAN1, FCRLB, KCNK2,
EFCAB8, ALDH1L1, LYN, ZMYND12, FUT3, CST1, ATP6V1E1, ETNPPL, NICN1, PATL2, WFDC1, CCNF, SCX, JSRP1, MPV17L, OLFML1, GPATCH11, C19orf84, TMEM106C, RHOT2, SUGT1, TRIB3, ADAMTS12, TTC9, ASF1B,
HES6, RASSF3, SREK1IP1, MGAT4A, HDDC2, DDX20, C19orf25, HPS1, SKA1, PER3, TMEM229B, TSEN54, ZHX1, HRH2, VSTM4, HNMT, TLL1, ALDH2, MYL6B, TMEM141, LPGAT1, ZC3H7B, ATP2B4, ZNF771, INPP5K,
ADCY3, NSMCE3, CPD, GPATCH8, IDH2, POLB, CRELD1, AIFM1, ARHGAP29, EPPK1, PLXNA4, BHLHE41, ERCC6L, KDM6A, KNSTRN, PUS1, FAM161A, FAM171A2, GABRB3, SRPX, MDFIC, MIEF1, GAL, RRAS2, LURAP1
